# Tet1 Tet2 P2Rx7 Promoter GSE108872 1

Organism: Mus musculus
Source: Enrichr library RNAseq Automatic GEO Signatures Mouse
Set type: genes differentially expressed between conditions of a GEO RNA-seq study

Up-regulated or higher (250):
Myo1e, Sort1, Sord, Dnajb14, Xylt1, Pygl, Csf2rb, Crat, Cyp27a1, Arid3a, Slc6a6, Abca9, Edem2, Cxcr4, Crebrf, Kctd21, Mfap3, Atp13a2, Ncoa4, Angptl4, Dbp, Tcp11l2, Ctnnb1, Cd300a, Slc46a3,
Serpinb2, Ldlrad3, Gsta3, Snx29, Mfap3l, Itgb5, Abcc3, Gabarapl1, Ucp2, Hgsnat, Glul, Ccpg1, Cd28, Soat1, Zfyve28, Slc6a8, Hmgcs1, Hacd4, Abcd2, Hvcn1, Prex1, Dapk1, Rhoq, Klhl24, Man1c1,
Man2b1, Cib2, Bmf, Treml4, Marco, Lhfpl2, Rilpl2, Havcr2, Abcg1, Igf1, Adap1, Bcl2l11, Nat8l, Tifab, Rassf4, Ugt1a6a, Atp1a3, Npc1, Antxr2, Madd, Hebp1, Ppp1r12b, Gltp, Cytip, Cyth1, Stra6l,
Galns, Tpcn1, Zdhhc14, Nipal3, Dtx4, Crip1, Tef, Nfya, Reps2, Frat2, Pcyox1, Mmp8, Scarb2, Wdr91, Cat, St6gal1, Eif5a2, Eef1a2, Adss1, Tgfbr1, Enc1, Rnf128, Gstm1, Eepd1, Gas7,
Ptger2, Zfp704, N4bp2l1, Csf3r, Gpr146, Rffl, Gsr, Castor2, Tmt1a, C2cd2l, Trp53inp2, S1pr1, Panx1, Ms4a4a, Hpgd, Gclm, Rassf8, Creg1, Acly, Trf, Rxra, Cadm1, Sgpl1, Pink1, Mamdc2,
Hey1, Acsl1, Prdm1, Pcyt1a, Bphl, Megf9, Slc16a9, Serinc5, Abi3, Gpr157, Atp6v0d2, Acp5, Ccnb2, Slc48a1, Acox3, Rab6b, Arrb1, Sft2d2, Pnpla7, Txndc16, Slc11a1, Bnip3l, Slc36a1, Tsc22d3, Plxnc1,
Tnfrsf21, Slc8a1, Ggta1, Agap1, Nhsl3, Sesn1, Mturn, Adcy3, Slc22a4, Ip6k1, Apoe, Slco2b1, Pccb, Klhl9, Slc26a11, Psap, Itga4, Ift172, Cd4, Cracr2b, Vsir, Spic, Tpra1, Rcbtb2, B3gnt8,
Slc43a2, Abr, Gnpda1, Mylip, Pitpnc1, Fcgr2b, Csf2ra, Sephs2, Cenpa, Vcam1, Ago4, H1f2, Tnfaip2, Mrgpre, Lpin1, Mfge8, Slc17a5, BC029722, Idh1, Rnf150, Fgf1, Ypel2, Tpp1, Trpv4, Abca7,
Mertk, Irs2, Syk, Vwf, Syt11, Rassf2, Gpnmb, Galc, Adgre5, Ddhd1, Cpt1a, Slc8b1, Cebpa, Dusp3, Mvb12b, Tspan13, Acox1, Sowahc, Mmp19, Cdk19, Mxi1, Cds2, Stac2, Engase, Itgal,
Aph1c, Cnr2, Emb, F7, Tbc1d16, Gna12, Tnfrsf1b, Abhd4, Gusb, Dmxl2, Ivd, Ypel3, Gatd3a, Adcy7, Aldh2, Il10ra, Pnpla2, Pltp, Abtb1, Daglb, Sgsh, Tfrc, Arl4c, Fmo5

Down-regulated or lower (250):
2310022B05Rik, Acta2, Adamtsl4, Adar, Adgra2, Adm, Ahsa1, Akap12, Angpt1, Antxr1, Apol9a, Apol9b, Arhgap29, Arrdc4, B2m, Bicc1, Bmp1, Bst2, C1qtnf6, C1ra, C3, Calu, Casp12, Ccdc80, Ccl2,
Ccl3, Ccl4, Ccl5, Ccl6, Ccl7, Ccl9, Ccn5, Ccr5, Cd72, Cdkn1c, Cdkn2b, Cemip, Cfb, Cmpk2, Cnn3, Col4a1, Col6a1, Col6a2, Cp, Creb3l1, Ctnnd2, Ctps1, Cxcl10, Cxcl12, Cyp1b1,
Daxx, Dcbld2, Dck, Ddit3, Ddx60, Dennd2b, Dhx58, Dtx3l, Dusp6, Ece1, Eeig1, Efemp1, Ehd3, Eif2ak2, Enpp2, Eps8, Epsti1, Errfi1, Ext1, Fam20a, Fbxw17, Fcgr1, Fgf7, Fhl2, Filip1l,
Fkbp10, Fscn1, Gadd45g, Gas1, Gbp2, Gbp3, Gbp6, Gbp7, Gbp9, Glipr2, Gm12250, Gm5431, Gm8113, Gvin1, Gvin2, H2-K1, H2-Q4, H2-Q5, H2-Q6, H2-Q7, H2-T22, H2-T23, H2-T24, Helz2, Herc6,
Hmga2, Htra1, Ifi203, Ifi204, Ifi205, Ifi206, Ifi209, Ifi211, Ifi213, Ifi35, Ifi44, Ifi47, Ifih1, Ifit1, Ifit2, Ifit3, Ifit3b, Ifitm3, Igf2bp2, Igfbp5, Igtp, Iigp1, Iigp1c, Irf7, Irgm1,
Irgm2, Irx3, Isg15, Kdelr3, Lgals3bp, LHFP, Lrrc32, Lurap1l, Ly6a, Ly6e, Marcksl1, Mlkl, Mmp13, Mmp2, Mmp23, Mndal, Mov10, Mpzl1, Ms4a4c, Mx2, Ndn, Nfxl1, Nlrc5, Oas1a, Oas1g,
Oas2, Oas3, Oasl1, Oasl2, Ogfr, Olfml2b, Osbpl5, Osmr, P3h1, Pappa, Pard3, Parm1, Parp10, Parp11, Parp12, Parp14, Parp9, Pawr, Pdgfd, Pdgfra, Pdgfrb, Phf11b, Phf11d, Pla1a, Plac8,
Plau, Pld4, Plpp1, Pls3, Pml, Postn, Ptk7, Ptx3, Rcn1, Rgs4, Rigi, Rnf213, Robo1, Rras2, Rsad2, Rspo3, Rtp4, Ryk, S1pr3, Samd9l, Samhd1, Sdc2, Septin11, Serpine2, Sfrp1,
Shox2, Siglec1, Six1, Gda, Slc25a22, Slfn1, Slfn2, Slfn3, Slfn5, Slfn8, Smpd3, Snai2, Snrpa1, Snx2, Sp100, Sp110, Stat1, Stat2, Stk40, Svep1, Tap1, Tbx15, Tent4a, Tgfb1i1, Tgfbr3,
Tgtp2, Thbs2, Themis2, Tln2, Tlr3, Tnfrsf10b, Tor3a, Tpm1, Tpm4, Tpst1, Trex1, Trim12a, Trim21, Trim30a, Trim30d, Trim34a, Tspan6, Tuba1a, Ube2l6, Usp18, Vcan, Vdr, Xaf1, Zbp1, Znfx1

Study: GSE108872
